Organism: Homo sapiens
Source: Harmonizome dataset CMAP Signatures of Differentially Expressed Genes for Small Molecules
Set type: small molecule perturbation
Association: gene-small molecule associations by differential expression of gene following small molecule perturbation
Measurement: gene expression by microarray

Increased expression (97):
ABCA2, ADGRE1, ASPSCR1, ATP13A2, ATXN7L3B, AXIN1, BMPR2, BNC2, CDC14A, CDC42BPA, CDR2L, CES3, CHMP6, CLCN7, CLSPN, CNNM2, CNTLN, COL9A2, CRY2, DLG4, E2F1, ENOX2, ESR1, EXOSC1, FBXL18,
FST, GDF11, GIT1, GLCE, HDAC7, HECTD3, HERC6, HLA-DMA, HSF1, IFFO1, INF2, ITSN1, KCNA3, KHSRP, LDB1, LSM4, MAP4, MINK1, MTRF1L, MYO1E, NEURL1, NPEPL1, NR1H3, OASL, OPA3,
OVGP1, PDCD2, PDK3, PHC1, PIR, PLCB2, PML, POU6F1, PRICKLE3, PRKRIP1, PTPN4, PVT1, RAB11FIP5, RAB3IL1, RPS6KB2, RRP9, RTN2, RUNX1, SFXN3, SGSM2, SLC16A4, SLC68A1, SLC9A1, SLITRK5, SPATA2,
SPATA2L, SPR, SPRY4, ST3GAL2, SYNGR1, TCF7L2, TCTN1, THOC5, TMEM53, TMOD1, TRAPPC14, TRMT61A, TTC38, UTY, WAS, WRAP53, XRCC6, ZNF34, ZNF574, ZNF721, ZNF76, ZSCAN18

Decreased expression (99):
GTPBP3, C10orf88, MT1HL1, GJA1, ADTRP, ZFYVE21, IKZF5, NT5M, YIPF5, RNF122, PPFIA4, NRGN, TIGAR, RNF31, ZNF665, MRNIP, ZNF250, PSAT1, POLR3D, PJA1, CEP170B, C17orf75, CYP20A1, HYMAI, DNAJC17,
APPL2, KCTD15, LMAN1, MRM1, BPNT2, C22orf46P, ZNF350, GPALPP1, TMEM230, GABPA, PLEKHA2, USB1, VPS39, CPTP, B3GNT2, RPP38, TUBA3D, STN1, NPL, MX2, SLC35E3, RHBDF1, NT5C, KLHL12, EXOC5,
TTC4, XKR8, PDK1, PARPBP, PLCB3, TMEM50B, FEM1C, MICALL2, SMPD2, MS4A6A, SKA1, TRAPPC13, GLTP, LPAR4, IRF9, HACD3, ARMC6, EIF2S3, MBIP, DRC8, RFX7, ACVR2B, EEF2KMT, ABHD17B, GRWD1,
MTRF1, TLR4, H2BC7, POLR2F, ANAPC2, ASTE1, FHIT, BRIP1, SCD5, SLC25A40, CWF19L1, VNN2, NUDT9, LRRK1, BAHCC1, AGPAT3, GPHN, PALS2, PIGH, SERPINB10, ZBED8, SLC12A6, C3, TMED1

Gene set: zoxazolamine-1270
